Gene set: K562 AMISULPRIDE 100NM 24H
Species: Homo sapiens
Database: Enrichr library Sciplex Drug Perturbation Signatures 2025
Set type: genes differentially expressed after treatment with a drug or compound
Resource: https://jaspar.elixir.no/

Up-regulated or higher (498):
ABO, ACAD10, ACSM3, ACSS2, ACTN4, ACTR2, ACVR1, AFMID, AGFG1, AGPAT3, AHCYL1, AKAP9, ANAPC4, ANKRD13C, ANKS3, ANO6, ANTXR2, ANXA7, AP3B1, APBA2, APPBP2, AQR, ARHGEF6, ARID1A, ARID1B,
ARIH1, ARPC3, ASCC3, ASXL2, ATG13, ATP2B1, ATP5F1A, ATP5F1B, ATP6V1E1, ATXN2L, BABAM2, BCAP29, BCAS3, BCAT1, BCL2L13, BCLAF1, BLTP1, BLZF1, BMAL2, BMS1, BRCA2, BRD1, BRD7, BRIP1, BRWD3,
BTAF1, CABIN1, CAMLG, CAMSAP1, CAMTA1, CANX, CAPN5, CAPN7, CAPZA1, CAPZA2, CARD11, CASS4, CCDC57, CCNY, CDC27, CDK13, CDK19, CDK6, CDKAL1, CDT1, CELSR2, CENPE, CENPP, CEP104, CEP350,
CFAP70, CHD4, CHD9, CKAP2L, CLIC1, CLOCK, CLTCL1, CMC4, CMIP, CNST, CNTNAP2, COG5, COLGALT2, COMT, COP1, COPS4, CORO2A, COXFA4, CREB1, CREBRF, CRLS1, CS, CSPP1, CST3, CTDSPL2,
CTPS2, CUTA, DAPK1, DARS1, DBF4, DCAF7, DCHS2, DECR1, DENR, DESI2, DHX57, DIMT1, DLG1, DLG5, DLK1, DMD, DNAAF9, DNPEP, DOCK11, DYNC2I1, DYRK1A, EDEM3, EEA1, EEF2, EEF2K,
EHD2, EIF4G2, ELP4, EPB41L2, EPB41L5, EPS15, ERBIN, ERGIC1, ERV3-1, ESYT2, EVI5, EXOC4, EXOC6, EXOSC10, FAM13A, FBXL13, FBXO11, FBXO31, FBXO34, FDFT1, FDPS, FKBP11, FN1, FNBP1, FNDC3B,
FNIP2, FPGS, FRYL, FTL, FXN, GALNT5, GAPVD1, GAR1, GARRE1, GDA, GFPT1, GKAP1, GLG1, GLO1, GLS2, GMPR, GMPS, GNA11, GOLGA2, GOLGA4, GOLGA8B, GOLIM4, GON4L, GPD2, GRB10,
GTF2F2, H3-3B, HACD3, HBG1, HBS1L, HCFC1, HEATR1, HERC1, HERC2, HIBADH, HM13, HMGCS1, HNRNPF, HNRNPK, HSP90AA1, HSP90B1, HSPA5, HYCC1, ICE2, ILRUN, INTS8, INVS, IP6K1, IQGAP2, ITFG1,
ITPR1, IWS1, KANSL2, KAT6A, KATNIP, KDM4C, KDM5C, KIF2C, KLHL20, KLHL22, KMT2D, KPNA6, KPNB1, LAMP2, LAPTM5, LARS1, LGR4, LIN52, LIN9, LMAN2, LMNA, LNPK, LRIF1, LRRC61, LUC7L,
LYL1, LYPLAL1, MACO1, MACROH2A1, MAP2K7, MAP4, MAP4K5, MAPK9, MARCHF3, MBD5, MBTD1, MCAM, MCFD2, MCM3AP, MED13, MED15, MEF2A, MFSD12, MGAT5, MINDY2, MLEC, MON2, MORF4L1, MPHOSPH9, MPZ,
MRTFB, MTA3, MTF2, MTM1, MUSK, MYB, MYCBP2, MYO9B, NAA35, NBAS, NCAM2, NCOA1, NCOA7, NEDD4, NFATC2IP, NFATC3, NFIA, NFU1, NIBAN1, NOP58, NPM1, NSMCE2, NSUN4, NT5C2, NUCB2,
NUCKS1, NUP133, NUP88, OGT, P4HA1, PA2G4, PARD3B, PATL1, PAXIP1, PDS5A, PEAK1, PEX14, PEX6, PGK1, PHIP, PHRF1, PI4KA, PIAS1, PITPNB, PKIB, PKM, PLCB1, PMM2, POFUT4, POLA2,
POLG2, PPM1H, PPP1R12B, PPP1R9B, PPP2R5C, PPP2R5E, PPP6R1, PRKCB, PRKDC, PRKN, PRKRIP1, PROC, PRRC2B, PSMD13, PSMD5, PTBP3, PTK2B, PTPN4, PTPRJ, QSER1, RAB11FIP1, RAB18, RAB27A, RAB31, RAB3GAP1,
RAD21, RAD51C, RAI14, RANBP2, RAPGEF2, RBFOX2, RBM26, RBM28, RCAN2, RDX, REPS1, REV1, RHAG, RNASE1, RNASE3, RNF213, RNF24, RPL15, RPL23, RPL32, RPLP1, RPS11, RPS23, RPS6, RPS6KA3,
RPS6KC1, RRAS2, RSF1, RSRC1, RTCA, RUNX1, RYBP, SAMTOR, SBNO1, SCAI, SCAP, SCD, SCFD1, SCFD2, SCMH1, SDC3, SEC22B, SEC24A, SEC61A1, SEC62, SELENOF, SEM1, SERPINB9, SERPINE1, SETX,
SFXN1, SH2B3, SIRAL2, SLC11A2, SLC25A13, SLC25A16, SLC25A25, SLC25A26, SLC25A37, SLC2A3, SLC35E1, SLC35F1, SLC5A3, SLC6A8, SLC7A11, SLF1, SMAD5, SMARCC1, SMC3, SMURF2, SNRPB, SNX10, SNX29, SNX9, SORT1,
SPAG9, SPC25, SPG11, SPG7, SPIDR, SPRED1, SPRED2, SPTBN1, SRBD1, SREBF2, SRGN, SRPRA, SRSF4, ST3GAL2, STK38, STRN, STXBP5, SUCO, SWI5, SYCP2L, TARS1, TASP1, TBC1D5, TBCA, TBL1XR1,
TCERG1, TCF25, TCN1, TECPR1, TFB2M, TFDP2, TFPI, THADA, THRAP3, TIMM50, TIPRL, TJP1, TM9SF4, TMBIM6, TMEM135, TMEM156, TMEM182, TMEM267, TMOD1, TNFAIP8, TOGARAM1, TOMM40, TPT1, TRAM1, TRIM33,
TRIP11, TRPM7, TRPS1, TTC3, TTF1, TUBB6, TXNRD1, TYK2, TYW1B, UBB, UBE2D3, UBE2K, UBE2R2, UBR2, UBR5, UNK, USP20, USP3, USP48, USP49, USP8, VAPB, VDAC1, VPS53, VPS8,
VSIR, VWDE, WAC, WASL, WDHD1, WDPCP, WDTC1, XPOT, YWHAE, YWHAQ, YWHAZ, ZBTB20, ZCCHC7, ZCCHC8, ZFAND6, ZKSCAN1, ZNF124, ZNF217, ZNF251, ZNF644, ZNRF3, ZYG11B, ZZZ3

Down-regulated or lower (499):
GABRG3 GALK2 PTPRB SIL1 LYRM4 RBM6 PUM1 CNTROB PARK7 SLCO2B1 CD46 RAD51B GNB1 SLC20A1 SRPK1 HNRNPC PIK3CB MAZ PDIA4 IL23R ANO10 SEPTIN11 UBA2 AIG1 FAF1
PRKCSH JMJD1C GFOD1 PDCD6IP HIVEP1 RPS29 PKN2 RBM14-RBM4 FAM117A KIF2A AGPAT4 OSBPL8 GPATCH4 COASY CAB39 RPL7 CFDP1 NACA GALNT10 EIF4G3 AK1 YAF2 MAD1L1 DEAF1 AGAP1
TMEM181 UPF3B MAML2 FHIT RSRC2 ARHGAP24 XRCC6 CTSL PPA1 HDGF PDZD8 EIF3M MKRN1 ZFR MRPL20 ATG2B PPARD HSPG2 BLTP3A MDM2 ENO1 GPHN ITGA5 NUP98 CDH12
RFWD3 VTI1A RABEP1 LMNB1 GNAQ BSG LARS2 GTPBP4 ATAD2B OGDH EIF4G1 ORC5 MFSD11 MPV17 GBE1 KMT2E POLR1B ALDH1A2 NOL8 SMC1A METTL15 KDM3A ZFAND3 MCM6 BIRC6
RHOBTB3 EXT1 ATP2A3 NCOA4 UBE2V2 CLASP2 METTL8 USP15 LARP4 FANCL CCND3 YY1AP1 PDE4DIP ECT2 KDM2A STAU1 PABPC1 UBE2J2 PRMT3 GSK3B MEIS2 GPC5 FUS UBE2D2 RPL31
COPE PSMD2 TBC1D22A STAMBP EFTUD2 GLUL ZNF207 GALNT2 RPL30 ERI3 KNTC1 ENOX2 MRAP2 BCR TNFRSF1B CEP135 USP32 ZC3H3 ITGAV MRTO4 ZFPM2 PLCL1 CMBL TPST2 TCF12
MCM7 MAP4K4 VCF1 MED12 MAML1 GPR137 PUS7 CDC37 EIF1 ANK1 NCOR2 ATG7 SETD5 KDM5A ASAP1 WASF2 CPPED1 RILPL1 DPEP3 NUP214 WDR45 ASPM RERE ADAMTS3 MRPS18B
MICU1 TIMP1 ZNF24 SF3A3 ZNF121 CBFA2T3 KANSL1 MYO1D CHKA RNF169 RREB1 UBN2 AGO3 SERINC5 SSBP3 CNKSR3 FBXW7 RHBDD1 TET1 MACC1 HOOK2 LRPPRC ACLY HIC2 SPIRE1
SERP1 AFF1 MSI2 ATP2C1 PPP2R2A RELN NR6A1 SLC3A2 VIM USP7 GCLM PCMTD1 FAM135A NUDT5 ACACA IQCB1 PTER TES CALN1 PSMA1 UBN1 MAP3K5 SOS1 EIF4EBP1 CANT1
ROCK2 HS2ST1 KIF20B POT1 DDI2 SIK2 ZMYM4 PAFAH1B1 IPO7 ARHGAP18 URB2 AOPEP ZNF397 UBE2E1 TRIM27 NAA50 GTF2F1 UBAP2 SCARB1 AFG2A GIGYF2 IGF2BP2 TOMM20 SLC23A1 RPL27A
ADD3 MPHOSPH10 SESN2 PIEZO1 ALG3 ACTN1 PHTF1 PLCD1 FAM178B MACF1 REV3L PACSIN2 DAAM1 WNK1 CAPZB POLE SEC11A ELF2 NUMA1 MEF2C KMT2C RHEB ZNF280B ANXA1 SELENOS
ST3GAL3 MINK1 SMC5 TAOK1 DKC1 DIP2A PARPBP MARK3 SIPA1L1 ITFG2 HDAC1 HNRNPR USP34 TUFM KATNA1 HNRNPD ARFGEF1 LDLRAD3 PCMT1 MAN1A2 DIS3L2 ST6GAL1 CNOT4 EPB41 TIAM2
PRKAR2B EIF3E NFX1 ABCF1 NETO2 UBL4A MDN1 HSPA9 NNT URB1 CUL4A HDAC2 MIMS2 AGPAT5 MRPL13 ELOF1 FKBP5 H2AC6 SPTLC2 STXBP1 POLR2E TENT2 MAPK6 BCAP31 TRAPPC12
YWHAB ATXN2 GIPR UBXN2A ANKRD17 PCSK7 TACC3 EXOC3L2 MAN1A1 IGF2R RSRP1 PSMD14 MRPS34 SMARCA5 TRIT1 TASOR2 HNRNPUL1 POLA1 RNGTT SLTM DENND1B CBL ASH1L IQGAP1 ESRRB
RALY PDSS2 YTHDF3 KHSRP PARVB RHOA SEPTIN9 SLC25A23 RANGAP1 MOB3B ANKRD11 ADGRV1 WWOX NAP1L4 QKI PRP4K BUB1B WSB1 UBE2Z CUL2 CUX1 SIK3 ADNP OSBPL9 PRKCA
DMXL1 RBL1 FNBP4 RIPOR3 ZNF627 ELOVL6 TBCK CIP2A TANK MAPK14 CAMK2G ZNF791 CDC42BPA NDUFS1 MAP3K20 NSD2 RALA UBAP2L CAP1 BACH2 SNAP29 MORF4L2 UBE2L3 CLIP1 YARS1
INCENP TYW3 MYO19 ZMYM2 ABCC5 ATAD5 MBNL1 PHACTR4 OTUD7B SLMAP MAPRE2 ELOVL5 TOP2B HECTD1 PDIA5 CMTM4 SEC13 CFH SCAND3 SLC6A6 BRD10 ARRB1 SAMD4A CENPB GART
E2F3 CLCN6 UTP20 VRK1 MLXIP KPNA1 NF1 DLGAP3 CSNK2A2 STON2 KRT18 ACBD6 PCNX4 SLC16A1 SLC10A7 EIF4B ACSL3 FOXK2 UBA6 PRMT7 STK24 ARID4B TCP1 EMC3 GPSM2
EIF5 SMYD3 AHNAK KCNQ5 PTPRA CTBP2 HNRNPM LRRC41 RTL10 PAICS RHOT1 DRC8 NCKAP1 XPO6 NSD1 OSBPL3 SLC25A21 ANKRD12 CYBRD1 MSL2 RCOR1 FUBP3 SMIM44 SSRP1 FGF13
LRRFIP1 NR1H2 ABL1 CNTRL CUL5 RALGAPA1 IGF2BP3 PPIB ASPH KIF4A CTNNA1 RBBP4 CPSF3 PKP4 ECPAS CCDC91 ATF7IP2 UBE3C DEPDC5 TMEM43 TRAK1 GATAD2B NCLN KRT19
